Gene list: LJP006 HT29 24H-BMS-387032-10
Species: Homo sapiens
Database: Enrichr library LINCS L1000 Chem Pert
Set type: genes differentially expressed after treatment with a drug or compound
Resource: https://clue.io/

Up-regulated or higher (122):
- ACAA1 (acetyl-CoA acyltransferase 1)
- ADAMTS1 (ADAM metallopeptidase with thrombospondin type 1 motif 1)
- ADD3 (adducin 3)
- ADH1B (alcohol dehydrogenase 1B (class I), beta polypeptide)
- ADI1 (acireductone dioxygenase 1)
- AK4 (adenylate kinase 4)
- AKR7A2 (aldo-keto reductase family 7 member A2)
- ALDH6A1 (aldehyde dehydrogenase 6 family member A1)
- ALDOA (aldolase, fructose-bisphosphate A)
- AMFR (autocrine motility factor receptor)
- ANKRD36B (ankyrin repeat domain 36B)
- AP2S1 (adaptor related protein complex 2 subunit sigma 1)
- AQP1 (aquaporin 1 (Colton blood group))
- ASAH1 (N-acylsphingosine amidohydrolase 1)
- ATF3 (activating transcription factor 3)
- ATP6V1D (ATPase H+ transporting V1 subunit D)
- ATRAID (all-trans retinoic acid induced differentiation factor)
- BACE2 (beta-secretase 2)
- BEX3 (brain expressed X-linked 3)
- CCN1 (cellular communication network factor 1)
- CDKN1C (cyclin dependent kinase inhibitor 1C)
- CLEC3B (C-type lectin domain family 3 member B)
- CLU (clusterin)
- COL3A1 (collagen type III alpha 1 chain)
- COL6A3 (collagen type VI alpha 3 chain)
- CTBS (chitobiase)
- CTNNAL1 (catenin alpha like 1)
- CTSL (cathepsin L)
- DCTD (dCMP deaminase)
- DECR1 (2,4-dienoyl-CoA reductase 1)
- DHCR24 (24-dehydrocholesterol reductase)
- DYNLT3 (dynein light chain Tctex-type 3)
- ECHDC2 (enoyl-CoA hydratase domain containing 2)
- EGR1 (early growth response 1)
- EIF5A (eukaryotic translation initiation factor 5A)
- ENOSF1 (enolase superfamily member 1)
- ENPP2 (ectonucleotide pyrophosphatase/phosphodiesterase 2)
- EPHX1 (epoxide hydrolase 1)
- FBN1 (fibrillin 1)
- FMO2 (flavin containing dimethylaniline monoxygenase 2)
- FOLR1 (folate receptor alpha)
- FOS (Fos proto-oncogene, AP-1 transcription factor subunit)
- FOSB (FosB proto-oncogene, AP-1 transcription factor subunit)
- G0S2 (G0/G1 switch 2)
- GFUS (GDP-L-fucose synthase)
- GPNMB (glycoprotein nmb)
- GPX3 (glutathione peroxidase 3)
- GSN (gelsolin)
- GSTP1 (glutathione S-transferase pi 1)
- GUK1 (guanylate kinase 1)
- IFI27 (interferon alpha inducible protein 27)
- IFI6 (interferon alpha inducible protein 6)
- IFITM1 (interferon induced transmembrane protein 1)
- IGFBP2 (insulin like growth factor binding protein 2)
- IGFBP7 (insulin like growth factor binding protein 7)
- IL13RA2 (interleukin 13 receptor subunit alpha 2)
- IL2RG (interleukin 2 receptor subunit gamma)
- IL6ST (interleukin 6 cytokine family signal transducer)
- ITM2A (integral membrane protein 2A)
- LEF1 (lymphoid enhancer binding factor 1)
- LGALS3BP (galectin 3 binding protein)
- LRPAP1 (LDL receptor related protein associated protein 1)
- MACROH2A1 (macroH2A.1 histone)
- ME1 (malic enzyme 1)
- MED13L (mediator complex subunit 13L)
- MFAP2 (microfibril associated protein 2)
- NDUFA1 (NADH:ubiquinone oxidoreductase subunit A1)
- NDUFB2 (NADH:ubiquinone oxidoreductase subunit B2)
- NENF (neudesin neurotrophic factor)
- NKTR (natural killer cell triggering receptor)
- NNT (nicotinamide nucleotide transhydrogenase)
- NQO2 (N-ribosyldihydronicotinamide:quinone dehydrogenase 2)
- NR1D2 (nuclear receptor subfamily 1 group D member 2)
- NR4A1 (nuclear receptor subfamily 4 group A member 1)
- NR4A2 (nuclear receptor subfamily 4 group A member 2)
- NRP1 (neuropilin 1)
- NTS (neurotensin)
- PAN2 (poly(A) specific ribonuclease subunit PAN2)
- PCSK6 (proprotein convertase subtilisin/kexin type 6)
- PDIA5 (protein disulfide isomerase family A member 5)
- PDK4 (pyruvate dehydrogenase kinase 4)
- PEG3 (paternally expressed 3)
- PHGDH (phosphoglycerate dehydrogenase)
- PLPBP (pyridoxal phosphate binding protein)
- PLS3 (plastin 3)
- PLVAP (plasmalemma vesicle associated protein)
- POLR2L (RNA polymerase II, I and III subunit L)
- PPT1 (palmitoyl-protein thioesterase 1)
- PRAME (PRAME nuclear receptor transcriptional regulator)
- PSMB9 (proteasome 20S subunit beta 9)
- PTP4A2 (protein tyrosine phosphatase 4A2)
- RBP1 (retinol binding protein 1)
- REEP5 (receptor accessory protein 5)
- RIDA (reactive intermediate imine deaminase A)
- SCP2 (sterol carrier protein 2)
- SDC2 (syndecan 2)
- SELENOP (selenoprotein P)
- SEPTIN6 (septin 6)
- SERPINA5 (serpin family A member 5)
- SH3BP5 (SH3 domain binding protein 5)
- SKP1 (S-phase kinase associated protein 1)
- SLC25A36 (solute carrier family 25 member 36)
- SLIT2 (slit guidance ligand 2)
- SPARC (secreted protein acidic and cysteine rich)
- SRPX (sushi repeat containing protein X-linked)
- STC1 (stanniocalcin 1)
- STC2 (stanniocalcin 2)
- STXBP2 (syntaxin binding protein 2)
- TESC (tescalcin)
- TKTL1 (transketolase like 1)
- TMBIM6 (transmembrane BAX inhibitor motif containing 6)
- TMEM106C (transmembrane protein 106C)
- TMEM134 (transmembrane protein 134)
- TMSB15A (thymosin beta 15A)
- TRA2A (transformer 2 alpha homolog)
- TRBC1 (T cell receptor beta constant 1)
- TSPAN7 (tetraspanin 7)
- TTC3 (tetratricopeptide repeat domain 3)
- TUSC3 (tumor suppressor candidate 3)
- UQCR11 (ubiquinol-cytochrome c reductase, complex III subunit XI)
- UQCRQ (ubiquinol-cytochrome c reductase complex III subunit VII)
- ZDHHC11 (zDHHC palmitoyltransferase 11)

Down-regulated or lower (96):
- TUBB4B (tubulin beta 4B class IVb)
- GRWD1 (glutamate rich WD repeat containing 1)
- CEACAM5 (CEA cell adhesion molecule 5)
- KRT20 (keratin 20)
- ADGRG2 (adhesion G protein-coupled receptor G2)
- GPX2 (glutathione peroxidase 2)
- MYC (MYC proto-oncogene, bHLH transcription factor)
- CTBP2 (C-terminal binding protein 2)
- KANK1 (KN motif and ankyrin repeat domains 1)
- ZHX2 (zinc fingers and homeoboxes 2)
- G3BP2 (G3BP stress granule assembly factor 2)
- S100P (S100 calcium binding protein P)
- PDE4B (phosphodiesterase 4B)
- FBL (fibrillarin rRNA 2'-O-methyltransferase)
- NRIP1 (nuclear receptor interacting protein 1)
- H2AX (H2A.X variant histone)
- PCMTD2 (protein-L-isoaspartate (D-aspartate) O-methyltransferase domain containing 2)
- TOMM70 (translocase of outer mitochondrial membrane 70)
- LASP1 (LIM and SH3 protein 1)
- EIF6 (eukaryotic translation initiation factor 6)
- RRM2 (ribonucleotide reductase regulatory subunit M2)
- SFN (stratifin)
- HOXA10 (homeobox A10)
- XBP1 (X-box binding protein 1)
- JMJD6 (jumonji domain containing 6, arginine demethylase and lysine hydroxylase)
- EFR3A (EFR3 homolog A)
- TIPARP (TCDD inducible poly(ADP-ribose) polymerase)
- CSTF1 (cleavage stimulation factor subunit 1)
- FEN1 (flap structure-specific endonuclease 1)
- CDC20 (cell division cycle 20)
- TM9SF3 (transmembrane 9 superfamily member 3)
- HMGB2 (high mobility group box 2)
- POU2AF1 (POU class 2 homeobox associating factor 1)
- TNFSF4 (TNF superfamily member 4)
- MPZL2 (myelin protein zero like 2)
- ATP1B1 (ATPase Na+/K+ transporting subunit beta 1)
- S100A8 (S100 calcium binding protein A8)
- CLTC (clathrin heavy chain)
- KRT15 (keratin 15)
- LTF (lactotransferrin)
- S100A9 (S100 calcium binding protein A9)
- PIP4K2B (phosphatidylinositol-5-phosphate 4-kinase type 2 beta)
- NET1 (neuroepithelial cell transforming 1)
- PCNA (proliferating cell nuclear antigen)
- NIPA2 (NIPA magnesium transporter 2)
- ATP2A2 (ATPase sarcoplasmic/endoplasmic reticulum Ca2+ transporting 2)
- NOP56 (NOP56 ribonucleoprotein)
- SLC35F2 (solute carrier family 35 member F2)
- MALL (mal, T cell differentiation protein like)
- HSPA8 (heat shock protein family A (Hsp70) member 8)
- POLE2 (DNA polymerase epsilon 2, accessory subunit)
- SLC1A1 (solute carrier family 1 member 1)
- RGS2 (regulator of G protein signaling 2)
- CDC42EP4 (CDC42 effector protein 4)
- NUP62 (nucleoporin 62)
- SPINK1 (serine peptidase inhibitor Kazal type 1)
- CCNA2 (cyclin A2)
- AURKA (aurora kinase A)
- HPGD (15-hydroxyprostaglandin dehydrogenase)
- GLOD4 (glyoxalase domain containing 4)
- BLCAP (BLCAP apoptosis inducing factor)
- TACC2 (transforming acidic coiled-coil containing protein 2)
- HSPA1A (heat shock protein family A (Hsp70) member 1A)
- RAB22A (RAB22A, member RAS oncogene family)
- TIMM9 (translocase of inner mitochondrial membrane 9)
- GINS1 (GINS complex subunit 1)
- CCNB2 (cyclin B2)
- IMP3 (IMP U3 small nucleolar ribonucleoprotein 3)
- TNFRSF1A (TNF receptor superfamily member 1A)
- TMX4 (thioredoxin related transmembrane protein 4)
- GNAS (GNAS complex locus)
- RYBP (RING1 and YY1 binding protein)
- CEACAM6 (CEA cell adhesion molecule 6)
- PHF20 (PHD finger protein 20)
- CST1 (cystatin SN)
- WEE1 (WEE1 G2 checkpoint kinase)
- LCN2 (lipocalin 2)
- RAE1 (ribonucleic acid export 1)
- ST6GAL1 (ST6 beta-galactoside alpha-2,6-sialyltransferase 1)
- TMEM97 (transmembrane protein 97)
- CD200 (CD200 molecule)
- ZNF217 (zinc finger protein 217)
- LRIG1 (leucine rich repeats and immunoglobulin like domains 1)
- SCAND1 (SCAN domain containing 1)
- CDH1 (cadherin 1)
- MGAT2 (alpha-1,6-mannosyl-glycoprotein 2-beta-N-acetylglucosaminyltransferase)
- SMAD1 (SMAD family member 1)
- CEACAM1 (CEA cell adhesion molecule 1)
- NXN (nucleoredoxin)
- TUBB3 (tubulin beta 3 class III)
- CDC25A (cell division cycle 25A)
- SLC16A3 (solute carrier family 16 member 3)
- NUP85 (nucleoporin 85)
- KRT23 (keratin 23)
- SLC38A2 (solute carrier family 38 member 2)
- USP22 (ubiquitin specific peptidase 22)
